Organism: Homo sapiens
Source: Enrichr library RummaGEO DrugPerturbations 2025
Set type: genes differentially expressed after treatment with a drug or compound
Resource: https://rummageo.com/

Up-regulated or higher (58):
- IGFBP3 (insulin like growth factor binding protein 3)
- IL11 (interleukin 11)
- AQP3 (aquaporin 3 (Gill blood group))
- PLIN5 (perilipin 5)
- PAEP (progestagen associated endometrial protein)
- SH2D2A (SH2 domain containing 2A)
- TAC1 (tachykinin precursor 1)
- CXCL1 (C-X-C motif chemokine ligand 1)
- TFPI2 (tissue factor pathway inhibitor 2)
- GPR173 (G protein-coupled receptor 173)
- ASNS (asparagine synthetase (glutamine-hydrolyzing))
- INHBA (inhibin subunit beta A)
- PEG10 (paternally expressed 10)
- PTP4A3 (protein tyrosine phosphatase 4A3)
- JAM3 (junctional adhesion molecule 3)
- CPA4 (carboxypeptidase A4)
- PLPPR2 (phospholipid phosphatase related 2)
- PPIAL4C (peptidylprolyl isomerase A like 4C)
- TIMP1 (TIMP metallopeptidase inhibitor 1)
- GPR161 (G protein-coupled receptor 161)
- PITX2 (paired like homeodomain 2)
- BIRC3 (baculoviral IAP repeat containing 3)
- CXCL3 (C-X-C motif chemokine ligand 3)
- PTX3 (pentraxin 3)
- H2AC19 (H2A clustered histone 19)
- STC1 (stanniocalcin 1)
- MT3 (metallothionein 3)
- CCN3 (cellular communication network factor 3)
- SLC25A21 (solute carrier family 25 member 21)
- SERPINE1 (serpin family E member 1)
- MAD1L1 (mitotic arrest deficient 1 like 1)
- TRIM64B (tripartite motif containing 64B)
- OR8B8 (olfactory receptor family 8 subfamily B member 8)
- PI15 (peptidase inhibitor 15)
- DKK1 (dickkopf Wnt signaling pathway inhibitor 1)
- ITPRIPL1 (ITPRIP like 1)
- ITIH5 (inter-alpha-trypsin inhibitor heavy chain 5)
- FABP4 (fatty acid binding protein 4)
- TENM1 (teneurin transmembrane protein 1)
- UCHL1 (ubiquitin C-terminal hydrolase L1)
- MMP1 (matrix metallopeptidase 1)
- SERPINB1 (serpin family B member 1)
- FLNC (filamin C)
- AREG (amphiregulin)
- PLOD2 (procollagen-lysine,2-oxoglutarate 5-dioxygenase 2)
- DUSP4 (dual specificity phosphatase 4)
- KCNN3 (potassium calcium-activated channel subfamily N member 3)
- FRG2 (FSHD region gene 2)
- FSIP2 (fibrous sheath interacting protein 2)
- VGF (VGF nerve growth factor inducible)
- NEFM (neurofilament medium chain)
- CTSB (cathepsin B)
- CADM3 (cell adhesion molecule 3)
- MT1M (metallothionein 1M)
- HTATIP2 (HIV-1 Tat interactive protein 2)
- CLU (clusterin)
- FPR1 (formyl peptide receptor 1)
- DUSP6 (dual specificity phosphatase 6)

Down-regulated or lower (32):
MYO1F, BAALC, CRTAP, CCR1, CXXC1, AKAP12, MAGEA6, NFATC2, SRRD, IL24, PZP, NUDT3, XAGE1A, SYDE1, TPST1, PHKA2, CAPN3, SNRPN, ALYREF, STK33, PCBP1, TMEM38A, PAGE5, RPS4Y1, SLIT3,
DMBX1, RHOBTB3, ASPHD2, SOAT2, SLC25A6, DCT, CDT1

Gene set: GSE221386 3 V 0 ROMIDEPSIN HUMAN
Study: GSE221386
